# Retnlb KO mouse GSE25640 sample 435

Organism: Mus musculus
Source: Enrichr library Gene Perturbations from GEO
Set type: genes differentially expressed after knockdown, knockout, mutation or overexpression of the named gene
Resource: http://www.ncbi.nlm.nih.gov/geo/

Up-regulated or higher (384):
Nkx2-1, Kcne4, Timmdc1, Slc26a4, Treml6, S100a9, Thrsp, Tbc1d23, Lsp1, Cx3cr1, Tnnt2, Trem3, Xlr3b, Calhm6, Tifa, A930001A20Rik, Nabp1, Clec1b, Il1b, AY512938, Dep1, Slc2a6, Stat4, S100a8, Igsf6,
BC100530, S100a4, Casp1, Irf5, G530011O06Rik, Chil3, Stk17b, Fgr, Arg1, Aoc3, Cnr2, Itgb2, Ccr6, 4833428M15Rik, Cd22, Klra2, Mpeg1, Il17ra, Cyp2e1, Cd53, Pira1, C230007H23Rik, Slc2a4, Alox5ap, Il18rap,
Ngp, Gda, Adgre4, Pld4, Trim30b, P2ry10, 4732496C06Rik, Fos, Pstpip1, Mzb1, Nfam1, H2-Q10, Tmem182, 9630050E16Rik, Fyb1, 9530053H05Rik, Plac8, LOC100038947, Lrtm2, Alox12, Mybphl, A130071D04Rik, Gm5859, Cd84, Klra8,
Ccdc62, Ncf2, Tcap, Tyrobp, Psg28, Tmem254, 2810037O22Rik, Ier2, Zfp438, Fcer1g, Zc3h6, A530030E21Rik, Bank1, 9530006C21Rik, A030007N12Rik, Abcg3, H2ac19, Amy1, C77673, Junb, Fcrl1, Gata3, Cd79a, Erdr1x, 4732423E21Rik,
Calhm5, Gpcpd1, Parp16, 2310001H17Rik, Klf2, Pmaip1, Kmo, Ear3, Spi1, Tlcd5, Entpd4, Themis2, F5, Itgal, Stom, Apoc2, 5730411F24Rik, Max, Cd300lf, Ms4a6c, Zfp395, Ncf4, Actn2, Mir99ahg, Prr5l,
Ncf1, Rnase6, Hpse, Rgs2, Ahsp, Stat5a, Spata31f1b, 1300002E11Rik, Hcls1, Rrad, Cd300lb, Egr3, Arl6ip5, Myct1, Ccn1, Tnfrsf18, Tubb1, Ms4a1, Kcnh2, Sirpb1a, Pirb, 9930031P18Rik, Gpat3, Clec5a, Fn3krp,
Trim5, Slc40a1, DXErtd242e, Sh3bp2, Gpr65, Blnk, Krt79, 1600010M07Rik, Stap1, Fosb, Egr2, H2-Ob, Cd48, 2610005L07Rik, Esyt3, Traf3ip3, Cd177, G0s2, Slc2a3, Clec7a, Spp1, Clec10a, Pilrb1, Plbd1, Efhd1,
Ca3, Cd19, Dmrt2, S1pr5, Itgam, Was, Naip5, H2-Oa, Lst1, Nr4a2, Gm2192, AB124611, Cybb, Depdc7, Cap1, LOC552911, Gpr35, Egr1, Atp1a3, Pilra, LOC640746, Rap1gap2, G6pdx, Tifab, Csprs,
Lrmda, Tnfrsf13b, Plek, Clec2i, Arhgdib, Ccr2, Jchain, Atf3, Fabp4, Gsr, 5830453J16Rik, Sirpa, Tnnc1, Olr1, Slfn3, Mrgpra2a, Slc6a20a, Zfp11, Mid1, Wfdc21, Tmt1a3, Ccl9, Rhpn2, Igkv9-120, Mmp9,
Galnt15, Cass4, Plac9, Rac2, Iglc3, Slc14a1, Txk, Gm15728, Rnd3, Herc4, Slc4a1, Fpr2, Iglc2, Msrb1, Ifi213, Selplg, Cidea, Igkv6-25, Pla2g7, Zfp36, Clec4d, Tmprss13, Gm19980, Mefv, LOC432459,
6030442H21Rik, Fbxo15, Cd209a, Srsf5, F630007L15Rik, Slfn4, Pln, Hrc, 2700079J08Rik, Btk, Mcoln2, Klrk1, Ckmt2, Igkv15-103, Sell, Arhgef37, 6330407A03Rik, Apobr, C78516, Pglyrp1, Wfdc17, C030046G05, Nr4a1, Ltb, Stfa2l1,
BC018473, H2-DMb2, Mirt1, Ankrd63, Fgl2, Bmal1, Casp12, Ppbp, Slc28a2, Myo1f, Chst8, Clec4a3, Mgl2, Itga2b, H3c4, 4933415E08Rik, Lilrb4a, D530037H12Rik, Net1, Lpxn, D18ERTD232E, Cd37, AA408213, A430108G06Rik, Il12a,
Tgfbr3, GM20034, Aoc1, BC035044, Pla1a, Treml4, 2010109K09Rik, Cd69, Coro1a, Prkcb, Tmem232, Dennd4a, Gjb6, Evi2b, Plet1os, F13a1, Ucp1, Cox7a1, Igkv12-46, D930050J11, Gm3893, Mup7, Adipoq, Syk, Padi4,
Ighg1, Rsad2, Zfand4, Fcer2a, Slc11a1, Ipo11, P2ry10b, Ripor2, Obscn, Camp, Ptgs2, Ptgir, Fcmr, H2-T11-ps, Mir1931, Rigi, Slc16a9, Gp5, Cox8b, Emilin2, BB144871, Ephx2, Nfe2, Btg2, AA415038,
Mcemp1, Retn, Tlr1, Tmem45b, Rgs18, Mmp8, Ido1, Ifitm6, Rbl2, 5830407E08Rik, BB211804, Gpr183, Gm8369, Ms4a4c, Pira2, Serpina3g, Dusp1, Ifi209, Robo2, 5830469G19Rik, Ptpro, Nxpe3, Tnfsf9, Cd68, Ly6d,
Cirbp, Gm13238, 9130009I01Rik, Cd52, Clec4e, Zfp932, A130004G07RIK, Csf3r, Dact1

Down-regulated or lower (216):
Efcab7, Cyp2g1, Scgb3a1, Timp1, S100g, Lcn11, Snta1, Bpifa1, Cdh16, Ascl3, Dynll1, Ahsa2, Veph1, Rpl31-ps1, E2f7, Col1a1, Gja4, 6030422H21Rik, Ctla2b, Cry1, Tubb2b, Fras1, Macc1, Col5a2, Erln,
Gm13032, Lrrn4, 5430402E10Rik, Pbk, Gm3579, Adamts15, Kpna2, Mup4, Plcxd2, Obp2a, Bpifb5, Nr2f1, Hspa1a, Pisd-ps3, Hgfac, Mbd1, Sfrp2, Prx, Pprc1, Atp8b1, Cd200, Cdh26, H2ac23, Slc15a2, Arhgap31,
Gbe1, Cdc42ep4, Rbp7, Retnla, Foxn4, Tff2, Obp1a, Igkv6-20, Basp1, Slc5a8, Adamtsl2, Cd207, Nat8f5, Dubr, Mettl21e, Ctla2a, Wfdc18, Tmc7, Muc16, Muc5b, Eva1c, Gpr4, Msln, Mfap5, Id1,
Hlf, Tsc22d3, Mdk, Col3a1, Gp2, Hbb-y, Cd96, Nhlrc1, Nrep, Mmp2, Hbb-bh1, Snx22, Calml3, Apoc1, Stbd1, Cldn25, Kcne2, B4galt4, Mia, Tent5b, Cdk5rap1, D7Wsu130e, 1200016E24RIK, Prp2, Serpinh1,
Nnt, Cdhr1, Pnoc, Banp, Reg3g, Rev1, Fstl5, Fkbp5, Per2, Zbtb16, Tnfaip8l1, Klf15, Hspa12b, C030013C21Rik, Pcnp, Vnn1, Klhl29, Fam162b, Chordc1, 2210008F06Rik, Atp23, Slc25a33, Fam107a, Bnc1, Cdk1,
Krt15, Clec11a, Upk1b, Rapgef5, Cpxm1, Dll1, Tubb2a, LOC100504898, Mcf2l, Dnaja1, Plxna2, Prss12, Dner, Mtnap1, Trarg1, Pisd-ps1, Mup5, Tcim, Gm6619, Mlkl, Sox13, Igfbp2, 2900002J02Rik, Klhl2, 5430404G13Rik,
Kdelr3, Ndn, Cd59a, Upk3b, Ppic, Npr3, Pxdc1, AI465300, Jdp2, Rpl21-ps10, Ggt7, Bpifb1, BC048546, E030047P09Rik, Slurp1, Wdfy1, Crlf1, Fam167a, Camk2b, C1qtnf6, Lcn3, Wee1, Fxyd3, Tspan4, Lgi2,
Cdr2, Gm19439, Sec14l4, Ca6, Ube2c, Pex11a, Ccn4, Plcd3, Scn3b, Pde4d, Bex1, Caskin2, S100a5, 8030474K03Rik, Lyve1, Ccl12, Cemip2, Fabp1, Serpina9, Vegfc, Tmem267, Map3k6, Rgcc, Ripply3, Maff,
Slc35a5, Hsph1, Bpifa2, Hspa1b, Stoml3, Ciart, 5730403I07Rik, Hecw2, Cnga2, C2, N4bp3, Rab4a, She, Sox17, Stmn3, Pex14

Study: GSE25640
